Gene set: SKI
Species: Homo sapiens
Database: Harmonizome dataset CM4AI KOLF21J CRISPRi Gene Perturbation Atlas
Description: SKI proto-oncogene. This gene encodes the nuclear protooncogene protein homolog of avian sarcoma viral (v-ski) oncogene. It functions as a repressor of TGF-beta signaling, and may play a role in neural tube development and muscle differentiation. [provided by RefSeq, Oct 2009] (NCBI Entrez Gene Database, 6497)
Set type: gene perturbation
Association: gene-gene perturbation associations by differential expression of gene A following perturbation of gene B
Measurement: gene expression by RNA-seq

Increased expression (237):
ERVFRD-1, FAM167B, GPR55, CD19, CYP2A13, HCRTR1, PDIA2, HGD, HES4, SSTR1, ABHD16B, CHADL, COL20A1, XPNPEP2, LGALS7B, C5orf52, SLC35D3, ATP13A5, PTTG2, OR2A25, SPDYE6, FRMD7, NTRK2, NTRK1, TRPC6,
GJA10, PROB1, C3orf22, THAP6, TMEM217, KHDC3L, PNOC, SPINK14, HBZ, ATOH8, TRPC5OS, CLEC14A, RFPL2, GFI1, SLC39A5, SKOR2, CCL5, CDKN2B, HBA1, KCNJ4, SLC22A13, OLIG1, TUBB8, GPR22, ADAD2,
ZAP70, SPMIP9, RPL10L, GPR33, VN1R1, HTRA4, CWC22, PKD2L1, ACSL5, ADRB3, PAPOLB, GC, GIPC3, IRAG2, GGTA1, SPATA31H1, CIMIP2C, PRRT1B, LOC124904542, SMIM31, SERTM2, PEAK3, SPACDR, G6PC1, SMIM40,
FCMR, DYNLRB2, DLK2, DESI2, SCN7A, KLRF1, RUNX3, SCPPPQ1, TLR8, DMBX1, NPNT, MSX2, POLR2A, MYOG, RASAL3, PRR4, PRG4, ASIC1, FGFBP2, TIMD4, VCX3A, PGA5, TSPO2, CNTFR, CDKN2A,
EXOC3L4, CKM, GH2, AKIRIN1, GRIN1, OR56A4, CEBPA, CDH17, SIGLEC15, KLHL6, FCRL6, IL17REL, TFAP2A, PCDHGB2, CTSF, GPR62, NUTM2F, VAV1, PHOSPHO1, LRRC32, MBOAT4, PRDM9, HTR1B, CLRN1, HAVCR1,
IFITM5, MUC13, TEKT1, PPP1R14C, P2RX2, PTPN20, ASTL, ERICH6B, FGR, CRYBA1, CYP24A1, S100Z, RBM27, ANKRD63, CDHR5, KLF9, RBM24, TBC1D10C, SFRP4, PUS1, TEX38, FKBP1C, HRG, ACSS2, SPDEF,
MEIG1, GBX2, RASGRF2, CASQ1, IL23R, CCDC83, PHOX2A, LVRN, SERTM1, GALNTL5, PRDM1, PNLDC1, CCDC170, TRIML1, AMIGO3, CD33, C11orf42, TRPM5, MOS, ZBED6, ANKRD1, CLCNKA, NNMT, GCM2, USP9X,
GPBAR1, CAPSL, ABLIM3, SHISA3, DNAH8, LPA, MAGEC3, MS4A12, MMRN2, IDI2, ELOC, TCFL5, RRP1, IMMT, TCEANC, MOG, SCART1, DNAJA1, RAB23, UNC5CL, SLC38A3, RSPH14, GALNT17, DCC, ETV1,
RHOA, POU2F3, NADSYN1, CCDC148, GPR87, ABCA12, AGFG1, ZNF32, BRWD3, NIPA1, TAB3, NOAZFP, SNTB1, WBP4, C2CD3, ANKRD11, ALX1, CASP2, CXXC1, ARFRP1, IRF3, ABHD16A, SOAT1, ARID1B, C19orf53,
ZSCAN29, NUTM1, GMIP, DCP2, USPL1, PRKCI, HHLA1, ZNF524, CMC4, EIF4G3, ANO6, TASOR

Decreased expression (126):
POLE, NEB, LRRC8C-DT, FSCN3, B3GALT2, ARHGAP11A, IL17RE, GAA, TNFRSF6B, LRRC61, B3GNT4, IL17C, PRCD, SLC3A1, ADAMTS18, DHRS2, TIE1, ZNF804B, SPX, ADCK5, NIPSNAP3B, CHRNG, BARX1, ST3GAL2, ADGRG3,
UNC93A, PHF24, TTLL13, ABRAXAS1, ALKAL1, CDK5, TGFBR3L, SLC6A4, LOX, KLHL34, ACOT1, ZFP28, BIK, CATSPERD, RNF40, C19orf85, ART4, SYPL2, RSPRY1, ANKS4B, ENTPD3, SERPINA5, IL1A, TEKT2, PCDHA13,
VSTM1, STRA6, NBPF26, ARHGAP40, ADAM11, ZMYND15, GABRG1, CYP3A43, FNDC5, BLVRB, STMND1, SIK2, CCDC160, EBAG9, PNMA6A, SPATS2L, SS18L1, USB1, CACNB2, ZIC1, GABRR3, ZNF83, FGF22, PMP22, ZNF714,
EYA4, COMMD8, CC2D2B, LRATD1, MRPL19, UCKL1, PIK3R1, UBE2T, H2BC21, NRDC, RNF38, LHFPL5, KCTD15, VPS39, HSPBAP1, SLC16A4, ELMOD2, FAR2, PCTP, SLC12A5, PARP10, ECE2, DPH6, SNRPD3, RAB11FIP3,
LNPK, ZBED8L, CCDC200, MRPL20, VPS4A, DNAJC24, CD9, P3H1, SFRP5, MCL1, TMEM200A, SLC51A, EEPD1, CARD10, LHFPL4, NAB1, TRAPPC10, CDC42BPA, BEX1, EIF2AK4, ZBTB7B, RPL14, LOXL1, HBQ1, SHLD1,
DBNDD2
